Gene set: CPC013 SKB 24H-BRD-K11795542-10.0
Species: Homo sapiens
Database: Enrichr library LINCS L1000 Chem Pert
Set type: genes differentially expressed after treatment with a drug or compound
Resource: https://clue.io/

Up-regulated or higher (40):
- ABHD2 (abhydrolase domain containing 2, acylglycerol lipase)
- ABHD5 (abhydrolase domain containing 5, lysophosphatidic acid acyltransferase)
- ARHGAP25 (Rho GTPase activating protein 25)
- ARHGAP35 (Rho GTPase activating protein 35)
- ARTN (artemin)
- ASAP3 (ArfGAP with SH3 domain, ankyrin repeat and PH domain 3)
- ATP6V0E2 (ATPase H+ transporting V0 subunit e2)
- ATXN7L1 (ataxin 7 like 1)
- BABAM2 (BRISC and BRCA1 A complex member 2)
- BIRC3 (baculoviral IAP repeat containing 3)
- CAMSAP1 (calmodulin regulated spectrin associated protein 1)
- CAPRIN2 (caprin family member 2)
- CD40 (CD40 molecule)
- CDH2 (cadherin 2)
- CDK10 (cyclin dependent kinase 10)
- CEP57 (centrosomal protein 57)
- CLDN7 (claudin 7)
- CLPP (caseinolytic mitochondrial matrix peptidase proteolytic subunit)
- CSNK1A1 (casein kinase 1 alpha 1)
- ECEL1 (endothelin converting enzyme like 1)
- EDEM2 (ER degradation enhancing alpha-mannosidase like protein 2)
- EHD1 (EH domain containing 1)
- EPS8 (EGFR pathway substrate 8, signaling adaptor)
- ERG (ETS transcription factor ERG)
- ETV5 (ETS variant transcription factor 5)
- GPATCH8 (G-patch domain containing 8)
- ITGB3 (integrin subunit beta 3)
- MYDGF (myeloid derived growth factor)
- NPBWR2 (neuropeptides B and W receptor 2)
- NR2F6 (nuclear receptor subfamily 2 group F member 6)
- PMP22 (peripheral myelin protein 22)
- PMPCA (peptidase, mitochondrial processing subunit alpha)
- PNLIPRP2 (pancreatic lipase related protein 2 (gene/pseudogene))
- PPAN (peter pan homolog)
- PRKAR1B (protein kinase cAMP-dependent type I regulatory subunit beta)
- PRY (PTPN13 like Y-linked)
- RARB (retinoic acid receptor beta)
- S100A13 (S100 calcium binding protein A13)
- ST3GAL6 (ST3 beta-galactoside alpha-2,3-sialyltransferase 6)
- YJU2 (YJU2 splicing factor homolog)

Down-regulated or lower (53):
- AHCYL2 (adenosylhomocysteinase like 2)
- ARID4B (AT-rich interaction domain 4B)
- ARPP19 (cAMP regulated phosphoprotein 19)
- ATP2B3 (ATPase plasma membrane Ca2+ transporting 3)
- BEX4 (brain expressed X-linked 4)
- CACNB2 (calcium voltage-gated channel auxiliary subunit beta 2)
- CMAS (cytidine monophosphate N-acetylneuraminic acid synthetase)
- COPS7B (COP9 signalosome subunit 7B)
- CTSE (cathepsin E)
- ECPAS (Ecm29 proteasome adaptor and scaffold)
- EFCAB11 (EF-hand calcium binding domain 11)
- EPAS1 (endothelial PAS domain protein 1)
- GFAP (glial fibrillary acidic protein)
- HTR3A (5-hydroxytryptamine receptor 3A)
- HUS1 (HUS1 checkpoint clamp component)
- IGF1R (insulin like growth factor 1 receptor)
- IL6ST (interleukin 6 cytokine family signal transducer)
- ITCH (itchy E3 ubiquitin protein ligase)
- ITGA4 (integrin subunit alpha 4)
- ITPR1 (inositol 1,4,5-trisphosphate receptor type 1)
- KAT8 (lysine acetyltransferase 8)
- KEAP1 (kelch like ECH associated protein 1)
- MLEC (malectin)
- MOG (myelin oligodendrocyte glycoprotein)
- NEU2 (neuraminidase 2)
- NPRL3 (NPR3 like, GATOR1 complex subunit)
- NR0B1 (nuclear receptor subfamily 0 group B member 1)
- NR0B2 (nuclear receptor subfamily 0 group B member 2)
- NR3C1 (nuclear receptor subfamily 3 group C member 1)
- P2RY13 (purinergic receptor P2Y13)
- PHKA1 (phosphorylase kinase regulatory subunit alpha 1)
- PLEKHH3 (pleckstrin homology, MyTH4 and FERM domain containing H3)
- POLR1HASP (POLR1H antisense, pseudogene)
- PPFIBP2 (PPFIB scaffold protein 2)
- PPIA (peptidylprolyl isomerase A)
- PTPRF (protein tyrosine phosphatase receptor type F)
- SLC27A3 (solute carrier family 27 member 3)
- TXNRD1 (thioredoxin reductase 1)
- WASHC3 (WASH complex subunit 3)
- ZNF783 (zinc finger protein 783)
- ZNF79 (zinc finger protein 79)
- ZNF839 (zinc finger protein 839)
- ZNF84 (zinc finger protein 84)
- ZNF93 (zinc finger protein 93)
- ZNHIT1 (zinc finger HIT-type containing 1)
- ZNHIT2 (zinc finger HIT-type containing 2)
- ZNHIT6 (zinc finger HIT-type containing 6)
- ZNRF4 (zinc and ring finger 4)
- ZP2 (zona pellucida glycoprotein 2)
- ZPBP (zona pellucida binding protein)
- ZRSR2 (zinc finger CCCH-type, RNA binding motif and serine/arginine rich 2)
- ZSCAN12 (zinc finger and SCAN domain containing 12)
- ZYX (zyxin)
